Organism: Homo sapiens
Source: Enrichr library LINCS L1000 Chem Pert Consensus Sigs
Set type: genes differentially expressed after treatment with a drug or compound
Resource: https://maayanlab.cloud/sigcom-lincs/#/Download

Up-regulated or higher (248):
ABCA6, ABCC5, ABHD6, ACTG2, ADAM28, AKR1B10, ALPL, AMOTL2, ANPEP, ANXA1, AQP1, AQP3, ARG2, ARNT2, ATG5, AURKA, BASP1, BCAS1, BIK, BLNK, BMP6, BPGM, BPHL, C1QB, C1R,
CA2, CADM1, CALCRL, CALU, CAPRIN2, CBS, CCL18, CCNB1, CCNF, CD9, CDC20, CDH2, CEMIP, CHEK2, CHL1, CHN1, CISD1, CITED2, CLEC2B, CLU, CNTNAP2, COL4A5, COL4A6, COL6A1, COL6A3,
COLEC12, CPE, CPVL, CREB3L2, CSTA, CXCL11, CXCL13, CXCL9, CYP26A1, DAD1, DBN1, DKK1, DLGAP5, DNAJA1, DNAJC6, DNM1L, DPYSL3, DRAM1, DUSP2, EEF1E1, EFEMP1, EFHD1, EIF3K, EIF5, ELL2,
ELMO1, ERMP1, F13A1, FAM3C, FBL, FBN2, FCGBP, FEZ1, FLI1, FLRT3, FOXF1, FSD1, FUT8, GAP43, GASK1B, GATM, GFPT2, GLDC, GPNMB, GPR17, GPRC5B, GRWD1, GSTM3, GYG1, HACD1,
HBB, HBD, HLA-DMA, HSPA2, HSPA8, HSPB8, HSPH1, IDH3A, IGF2BP3, IGFBP5, IGFBP6, IL1R2, IL6ST, INAVA, JADE2, KCNJ16, KCNK1, KPNA4, KRT13, KRT17, KRT5, KRT81, LAMA3, LAMP5, LMO4,
LPAR1, LPAR2, LRP10, LRRC17, LSM3, MAFB, MAP1B, MLH1, MLLT11, MNAT1, MT1F, MT1G, MT1HL1, MT2A, MUC5AC, MXRA5, NF2, NKX2-2, NLGN4X, NLRP2, NNMT, NOP2, NOSIP, NRN1, NT5DC2,
ODAM, OLFM1, OSBPL10, OXA1L, P2RY13, PAF1, PCSK1N, PDE4B, PDGFD, PDGFRA, PEX11A, PFN2, PLA2G2A, PLAAT1, PLEKHB1, PLGRKT, PLPPR1, POLR2I, PPP2R2B, PPP2R5E, PRNP, PRPF4, PRR4, PSAT1, PTHLH,
PTPRZ1, PTS, RAD54B, RARRES1, RASGRP3, RBM34, RCAN1, RRS1, RWDD2A, S100A2, S100A8, SCARB2, SCG2, SCRG1, SEL1L3, SELE, SELENOT, SERPINE2, SGK1, SIRT3, SLC12A8, SLC16A1, SLC22A4, SLC2A5, SLC38A1,
SLC9D1, SNRPD2, SPARCL1, SPIB, SPRR3, SRPRB, SST, ST6GALNAC2, STC2, STK17A, STK32B, SYNM, TCEAL2, TCF4, TFAP2C, TFPI, TGFB1, TGFBR2, TLR4, TM6SF1, TMEM176B, TMEM47, TPBG, TPM2, TRIM29,
TRIP13, TRPA1, TRPS1, TSLIG3A, TSPAN1, TSPAN7, TUBB2A, TUBB2B, TWIST1, TXNDC9, UBQLN2, UGDH, UGT2B17, UST, VANGL1, VAT1, VCAM1, WASF1, ZBTB1, ZFP36L1, ZHX2, ZIC1, ZNF544

Down-regulated or lower (245):
E2F2, HLA-F, IFI44, CXCL8, RFC2, SPRY2, SH3TC1, TSPYL5, NME4, FBXL12, TMC5, SCD, INHBA, ADGRF5, PSMD4, COMT, HERC5, GALC, WDR45B, MLANA, TRIOBP, OAS1, CRK, OAS3, KRT1,
PPARG, BTN2A1, RFTN1, CSTB, IFI6, ZKSCAN1, LPIN2, CD52, ELOVL5, LGR5, CXCL5, ZNHIT1, SPRY1, PTP4A3, TYRP1, CASP8, KLK11, NRIP1, CENPU, PLSCR3, CYCS, CCDC86, KDM3A, CASP10, F5,
SLC43A3, TASP1, HERPUD1, LGR4, PIK3IP1, CEACAM1, HSPG2, AHCYL1, SERPINA1, VEGFA, LGALS3BP, ADGRE5, RASGRP1, MALL, KLHL2, BTG3, OCA2, AEBP1, KCNQ1, IER5, ITGB1, MLPH, BRD7, GMPR, CXCL2,
RETREG1, NUPR1, OLFM4, RAB38, PDZD8, SELENBP1, MXI1, PLAC8, HTR2B, TMEM123, PCLAF, ALOX5, QPCT, PTX3, PRAME, NOTCH3, CCND2, TMEM204, USP25, MLLT3, MEIS2, OLFML2A, HSDL2, HSD17B11, IRS2,
LY75, APOLD1, NUP85, GPX3, DDX60, IFI44L, MYB, AMACR, NOTCH1, EDNRA, IL15RA, PSD3, ARHGEF40, G0S2, LRRC32, CXCL3, CCL20, FGG, RNF128, USP6NL, EHF, CTNND1, CEBPB, LTF, JCHAIN,
VIPR1, HEPH, VDAC1, TCIRG1, PROM1, FSTL1, ACTA2, PRG2, NUSAP1, CA12, TGM2, TRPV2, AGPAT2, SFRP4, TESC, GOLGA8H, CCP110, PYCARD, SERPINB4, TPPP3, GPX2, VPS26A, TFF3, SPAG1, PLIN2,
RETSAT, PMM1, GSTP1, SEMA6A, RAPGEF5, DAPK1, KRT19, PMEL, UPK3B, CEACAM6, ASPN, CEACAM5, SPINK1, IFIT3, CACNA1D, MSRB2, ZNF185, SLC25A6, CCN3, MNS1, LPL, MX1, TYR, NUDT9, ARAP2,
ZBTB18, FCN1, S100A12, COL4A3, SYNGR2, HSD17B12, LRRFIP1, DCT, CDK17, TYMS, ACO2, SERPINA5, VIL1, AAMDC, STUB1, HERC6, OGFRL1, NKX2-1, AGR2, ATF3, CFTR, CHRDL1, WASHC4, ACSL5, ANXA4,
KIAA0753, INPP4B, NOTCH2NLA, HPGD, HOPX, SMARCA1, SH3BGRL, ACSL1, TSPO, PDIA3, ACVR1B, ZC3H11A, CDC42EP3, LRRN3, ERG, TCIM, FGFR3, MX2, IKBKE, DEPP1, CTBP2, CAPN3, TCN1, ALDH2, ROCK2,
C2CD5, SLC1A1, SF3B1, ARPP21, PDZK1, HPCAL1, FMO5, TOM1L1, CDKN1B, TSPAN8, DLD, SERF2, GSDMB, AK1, ITGB1BP1, N4BP2L2, LIMCH1, NAMPT, TBP, IRF7

Set: Malathion
